# BRD-K69932463_AZD-8055_LNCAP_3_h_1.11_um

Organism: Homo sapiens
Source: Harmonizome dataset LINCS L1000 CMAP Signatures of Differentially Expressed Genes for Small Molecules
Set type: small molecule perturbation
Association: gene-small molecule associations by differential expression of gene following small molecule perturbation
Measurement: gene expression by L1000 assay

Increased expression (39):
AMDHD2, CAPN2, ARID5B, SAT1, SOX4, ID4, TPD52, CDKN1B, GOLM1, CSGALNACT1, GNLY, CXCL14, CPVL, EDNRA, PRKCH, IFITM1, HERC5, ABCA8, MFAP5, TFAP2B, RGS10, GABRP, LTF, FRZB, NFIB,
GBP2, MAFB, GZMA, CCND2, OGN, FABP7, GOLGA8A, PAGE4, SFRP1, PTGIS, TNFAIP3, CHRDL1, RARRES1, RBP1

Decreased expression (39):
1060P11.3 AGL AKR1C2 AKR1C3 AQP1 BASP1 CCNE2 CD24 CD74 CDC25A CEACAM5 CEACAM6 CEMIP CHAC1 CHGB CXADR CYP4B1 DDIT4 EREG ETS2 FABP4 FABP5 FBP1 FGFR2 GREM1
HLA-DRA MAT2A PPP1R3C PSAT1 RGCC RRS1 SDC2 SERPINA1 SIK1 SLC27A2 SLC7A11 SNAP25 SPINK1 TFF3
